# CPD002 PC3 24H-parthenolide-10.0

Organism: Homo sapiens
Source: Enrichr library LINCS L1000 Chem Pert
Set type: genes differentially expressed after treatment with a drug or compound
Resource: https://clue.io/

Up-regulated or higher (55):
- KLHL26 (kelch like family member 26)
- CCND2 (cyclin D2)
- TWF2 (twinfilin actin binding protein 2)
- POLD4 (DNA polymerase delta 4, accessory subunit)
- ABCA4 (ATP binding cassette subfamily A member 4)
- CNDP2 (carnosine dipeptidase 2)
- GADD45B (growth arrest and DNA damage inducible beta)
- TAF1A (TATA-box binding protein associated factor, RNA polymerase I subunit A)
- ODR4 (odr-4 GPCR localization factor homolog)
- ARHGAP22 (Rho GTPase activating protein 22)
- P4HA2 (prolyl 4-hydroxylase subunit alpha 2)
- APC2 (APC regulator of Wnt signaling pathway 2)
- PTK2B (protein tyrosine kinase 2 beta)
- GNL3L (G protein nucleolar 3 like)
- RAD50 (RAD50 double strand break repair protein)
- CFH (complement factor H)
- XPNPEP2 (X-prolyl aminopeptidase 2)
- WASHC3 (WASH complex subunit 3)
- ISYNA1 (inositol-3-phosphate synthase 1)
- ARHGAP25 (Rho GTPase activating protein 25)
- ADH5 (alcohol dehydrogenase 5 (class III), chi polypeptide)
- PTN (pleiotrophin)
- ULK2 (unc-51 like autophagy activating kinase 2)
- ASMTL-AS1 (ASMTL antisense RNA 1)
- APOC4 (apolipoprotein C4)
- ANKRA2 (ankyrin repeat family A member 2)
- IFT122 (intraflagellar transport 122)
- ATP6V1E1 (ATPase H+ transporting V1 subunit E1)
- KCNJ5 (potassium inwardly rectifying channel subfamily J member 5)
- NR3C1 (nuclear receptor subfamily 3 group C member 1)
- CAPRIN1 (cell cycle associated protein 1)
- OGT (O-linked N-acetylglucosamine (GlcNAc) transferase)
- IDUA (alpha-L-iduronidase)
- APOE (apolipoprotein E)
- ASMTL (acetylserotonin O-methyltransferase like)
- PRPF18 (pre-mRNA processing factor 18)
- TMPO (thymopoietin)
- DKFZP434A062 (uncharacterized LOC26102)
- ATG12 (autophagy related 12)
- FAM149B1 (family with sequence similarity 149 member B1)
- CNMD (chondromodulin)
- BBS4 (Bardet-Biedl syndrome 4)
- CEP76 (centrosomal protein 76)
- CACFD1 (calcium channel flower domain containing 1)
- ARHGAP19 (Rho GTPase activating protein 19)
- PDGFRA (platelet derived growth factor receptor alpha)
- NR0B1 (nuclear receptor subfamily 0 group B member 1)
- AP3S2 (adaptor related protein complex 3 subunit sigma 2)
- NR3C2 (nuclear receptor subfamily 3 group C member 2)
- NR0B2 (nuclear receptor subfamily 0 group B member 2)
- HDC (histidine decarboxylase)
- IL13RA1 (interleukin 13 receptor subunit alpha 1)
- SNX13 (sorting nexin 13)
- IL16 (interleukin 16)
- AASS (aminoadipate-semialdehyde synthase)

Down-regulated or lower (41):
- ABHD4 (abhydrolase domain containing 4, N-acyl phospholipase B)
- ACSBG1 (acyl-CoA synthetase bubblegum family member 1)
- ACSF2 (acyl-CoA synthetase family member 2)
- AHCYL2 (adenosylhomocysteinase like 2)
- ALDH9A1 (aldehyde dehydrogenase 9 family member A1)
- ALDOA (aldolase, fructose-bisphosphate A)
- ANAPC5 (anaphase promoting complex subunit 5)
- ANXA2P2 (annexin A2 pseudogene 2)
- ARHGAP28 (Rho GTPase activating protein 28)
- BNIP3 (BCL2 interacting protein 3)
- C8A (complement C8 alpha chain)
- CA12 (carbonic anhydrase 12)
- CACNB1 (calcium voltage-gated channel auxiliary subunit beta 1)
- CAPN9 (calpain 9)
- CD320 (CD320 molecule)
- CD63 (CD63 molecule)
- CDK16 (cyclin dependent kinase 16)
- CEACAM3 (CEA cell adhesion molecule 3)
- CENPS (centromere protein S)
- CEP83 (centrosomal protein 83)
- CLEC1B (C-type lectin domain family 1 member B)
- CNOT4 (CCR4-NOT transcription complex subunit 4)
- COL4A3 (collagen type IV alpha 3 chain)
- CXCR5 (C-X-C motif chemokine receptor 5)
- DDX5 (DEAD-box helicase 5)
- DEPDC5 (DEP domain containing 5, GATOR1 subcomplex subunit)
- DHRS2 (dehydrogenase/reductase 2)
- DNPH1 (2'-deoxynucleoside 5'-phosphate N-hydrolase 1)
- DPYD (dihydropyrimidine dehydrogenase)
- EPRS1 (glutamyl-prolyl-tRNA synthetase 1)
- EYA2 (EYA transcriptional coactivator and phosphatase 2)
- FBXO11 (F-box protein 11)
- FERMT2 (FERM domain containing kindlin 2)
- GPR85 (G protein-coupled receptor 85)
- H4C4 (H4 clustered histone 4)
- HK1 (hexokinase 1)
- LINC00574 (long independently transcribed non-coding RNA 574)
- OGDH (oxoglutarate dehydrogenase)
- PCMT1 (protein-L-isoaspartate (D-aspartate) O-methyltransferase)
- SASH3 (SAM and SH3 domain containing 3)
- SOX11 (SRY-box transcription factor 11)
